# CPC005 VCAP 24H-dipropyldopamine-10.0

Organism: Homo sapiens
Source: Enrichr library LINCS L1000 Chem Pert
Set type: genes differentially expressed after treatment with a drug or compound
Resource: https://clue.io/

Up-regulated or higher (11):
- ADGRG1 (adhesion G protein-coupled receptor G1)
- ALMS1 (ALMS1 centrosome and basal body associated protein)
- ITGA8 (integrin subunit alpha 8)
- ARHGEF10 (Rho guanine nucleotide exchange factor 10)
- EPB41L1 (erythrocyte membrane protein band 4.1 like 1)
- CCDC144A (coiled-coil domain containing 144A)
- DTNA (dystrobrevin alpha)
- ITGA5 (integrin subunit alpha 5)
- ASIC2 (acid sensing ion channel subunit 2)
- NRIP1 (nuclear receptor interacting protein 1)
- HAVCR1 (hepatitis A virus cellular receptor 1)

Down-regulated or lower (14):
- IGFBP2 (insulin like growth factor binding protein 2)
- ZNF862 (zinc finger protein 862)
- IGFBP1 (insulin like growth factor binding protein 1)
- ART3 (ADP-ribosyltransferase 3 (inactive))
- CACNB1 (calcium voltage-gated channel auxiliary subunit beta 1)
- DPT (dermatopontin)
- FEV (FEV transcription factor, ETS family member)
- PDIA6 (protein disulfide isomerase family A member 6)
- IFT81 (intraflagellar transport 81)
- ATP9A (ATPase phospholipid transporting 9A)
- HLA-DRA (major histocompatibility complex, class II, DR alpha)
- ZNF821 (zinc finger protein 821)
- DOCK6 (dedicator of cytokinesis 6)
- ADSS2 (adenylosuccinate synthase 2)
